Organism: Homo sapiens
Source: Harmonizome dataset Tahoe Therapeutics Tahoe 100M Perturbation Atlas
Set type: drug perturbation
Association: gene-drug perturbation associations by differential expression of gene following drug perturbation
Measurement: gene expression by RNA-seq

Increased expression (100):
MYH9 FAM3C LAMB3 ITGB1 TMSB4X MYO6 KRT17 DSCAM CALR GPRC5A YWHAZ HSP90B1 DSPP MACF1 NRIP1 ERRFI1 PTMA KRT18 ANLN OGA HIF1A EPS8 XPO1 HUWE1 KDM3A
TNIP1 EZR AHNAK CTNND1 TSC22D2 NPEPPS FNDC3B PLEC ARRDC3 UGCG ARHGAP29 DDIT4 BIRC3 NUMA1 ARGLU1 HSP90AB1 PABPC1 JMJD1C ZFAND3 NAMPT HNRNPU MINDY2 MKI67 RIOK3 PPP1R15A
TMF1 TOP2A P4HA1 ATP13A3 ITPRID2 LAMC2 UBR5 OSBPL3 MAP4K4 GOLGA4 UBA6 RAB6A TOP1 HNRNPA1 RAD21 CKAP5 PGK1 NPM1 NCKAP1 SMC4 PJA2 TPR SPAG9 TFG HMGB2
USP9X H1-4 KDM6A PHC3 CENPF RPL3 ECT2 CCNY TPM3 KTN1 MTAP CANX CALM2 ELF3 ADAM10 PLAT ANKRD11 KIF5B OPTN SEC23A CD2AP AKAP12 NAV2 MBNL2 RNF149

Decreased expression (100):
GAPDH, INTS6, HMGA1, MT2A, ZSWIM6, ACTG1, POTEF, FN1, RPLP1, RPS6, PARP14, TPT1, LMO7, TMSB10, RPL35A, EGR1, RAB7A, HSP90AA1, RPS19, ZBTB20, SVIL, PLSCR1, IFI27, FTL, RPL28,
MUC16, CD44, RNF213, MAML2, RPL23, TJP1, HERC4, INPP4B, RPS8, HLA-B, LY6E, RPL31, ANXA2, SQSTM1, MYO1E, CASK, RPLP2, MUC4, RPL34, RIGI, RPL19, RPS23, SLC12A2, RPS13, LOC102724023,
MX2, SH3KBP1, CLDN4, SP100, TAPBP, SYT14, EXT1, RPS29, HDAC9, AGAP1, RASAL2, RPS15, HMGA2, TNFRSF21, TIMP2, RPL36, RPS24, RPS14, MX1, IFI44L, CCND1, LAMA4, RPS21, N4BP2L2, IFITM3,
HLA-A, PPDPF, STAT1, RPL37A, ADAMTS9, HLA-C, RPS25, RPL11, RAD51B, RPL38, F3, ABTB2, ITGA3, BLZF1, EEF1D, ARHGEF3, TLE4, S100A9, RPL12, IFITM1, RPS5, RPS16, IFIT3, SOX4, KLF5

Gene set: Edoxaban (tosylate monohydrate)_Panc 03.27
Edoxaban (tosylate monohydrate) perturbation in Panc 03.27 cell line (Tahoe Therapeutics)
